# LJP006 HME1 24H-GSK-2126458-10

Organism: Homo sapiens
Source: Enrichr library LINCS L1000 Chem Pert
Set type: genes differentially expressed after treatment with a drug or compound
Resource: https://clue.io/

Up-regulated or higher (155):
SST, IRS2, ABCA1, ZMIZ1, PGGHG, PDCD4, KDM3A, TPP1, GCC2, HDAC5, IFRD1, KLF7, CNPPD1, RNF144A, SMAD6, CYP1B1, NOP53, ZNF277, RPS6KA2, EFHC1, N4BP2L1, GOLGA8A, SNHG32, PARP6, CTH,
GRN, GABARAPL1, WASHC4, AMIGO2, STK38L, GBP2, PAEP, SEMA3C, CAMLG, SAT1, AKR1C1, NR4A3, PIK3IP1, HBP1, NBPF10, AKR1C2, CAPG, SIDT2, ABCC3, ZNF266, SSBP2, VNN1, TSPAN31, ANKRD12, OPTN,
NDRG1, TFPI, IDS, CD55, COL3A1, NOTCH2NLA, NR4A2, SQSTM1, CD58, SOX4, UBE2B, SERINC1, LETMD1, ATF3, SOD2, RB1CC1, USP3, FAXDC2, DNAJB2, HMOX1, SPON2, GPNMB, IGFBP2, WDR19, OGA,
SPG11, NR2C1, TRPS1, KLHL21, TCFL5, STAT5B, AKR1C3, PNRC1, ST6GALNAC2, NUPR1, LGALS3, SLC35E2B, PAPSS2, RUBCNL, STK26, LTBP1, RALA, CA12, SERPING1, MED13L, CBLB, RETREG2, ITGAV, BCL2L13, NFKBIA,
VPS13C, HLA-DQA1, CTDSP2, NFIL3, RARRES1, IRS1, BTG1, MAP3K8, RASGRP1, COL1A1, FOXO1, GFPT2, GRB10, RAB31, CTSB, CCL20, RSRP1, SLC16A6, DUSP1, IL1R1, SERPINF1, BNIP3L, ELOVL4, ANKRD36B, SULF1,
CACNB3, PHF1, KDM5B, STX1A, CUX1, RELB, CERS6, GOLGA8B, RIOK3, FTH1, ITPR3, NGRN, HECA, MAN1A1, CDK19, KLHL24, IGBP1, DCN, SEMA4C, PERP, TRAF5, MXI1, GATA6, WT1, TSC22D3,
FOXO4, GLUL, MTCH1, ZMYM2, YPEL5

Down-regulated or lower (142):
- COTL1 (coactosin like F-actin binding protein 1)
- PSAT1 (phosphoserine aminotransferase 1)
- MFAP4 (microfibril associated protein 4)
- USP13 (ubiquitin specific peptidase 13)
- ATP5MC1 (ATP synthase membrane subunit c locus 1)
- FOXM1 (forkhead box M1)
- DEPDC1 (DEP domain containing 1)
- NME1 (NME/NM23 nucleoside diphosphate kinase 1)
- IGL (immunoglobulin lambda locus)
- TRIP13 (thyroid hormone receptor interactor 13)
- CCND2 (cyclin D2)
- CCNA2 (cyclin A2)
- ARHGDIB (Rho GDP dissociation inhibitor beta)
- SUB1 (SUB1 regulator of transcription)
- LBR (lamin B receptor)
- TPX2 (TPX2 microtubule nucleation factor)
- H4C3 (H4 clustered histone 3)
- CKS2 (CDC28 protein kinase regulatory subunit 2)
- EPHA2 (EPH receptor A2)
- HMOX2 (heme oxygenase 2)
- BIRC5 (baculoviral IAP repeat containing 5)
- PLK1 (polo like kinase 1)
- CKS1B (CDC28 protein kinase regulatory subunit 1B)
- DKK1 (dickkopf Wnt signaling pathway inhibitor 1)
- ASPM (assembly factor for spindle microtubules)
- SDF2L1 (stromal cell derived factor 2 like 1)
- EDNRB (endothelin receptor type B)
- MCM5 (minichromosome maintenance complex component 5)
- C1QBP (complement C1q binding protein)
- EIF4E (eukaryotic translation initiation factor 4E)
- KIF18B (kinesin family member 18B)
- CX3CR1 (C-X3-C motif chemokine receptor 1)
- IARS1 (isoleucyl-tRNA synthetase 1)
- MRPL17 (mitochondrial ribosomal protein L17)
- KRT15 (keratin 15)
- LMNB1 (lamin B1)
- MCM2 (minichromosome maintenance complex component 2)
- GINS1 (GINS complex subunit 1)
- CCNF (cyclin F)
- MAD2L1 (mitotic arrest deficient 2 like 1)
- ALDH1A1 (aldehyde dehydrogenase 1 family member A1)
- TIMM8B (translocase of inner mitochondrial membrane 8 homolog B)
- FEN1 (flap structure-specific endonuclease 1)
- GINS2 (GINS complex subunit 2)
- CALML3 (calmodulin like 3)
- CNN3 (calponin 3)
- HMMR (hyaluronan mediated motility receptor)
- CLTB (clathrin light chain B)
- FABP5 (fatty acid binding protein 5)
- ICMT (isoprenylcysteine carboxyl methyltransferase)
- FKBP11 (FKBP prolyl isomerase 11)
- CRABP2 (cellular retinoic acid binding protein 2)
- TOP2A (DNA topoisomerase II alpha)
- PHGDH (phosphoglycerate dehydrogenase)
- RGS5 (regulator of G protein signaling 5)
- H2AX (H2A.X variant histone)
- SNRPD1 (small nuclear ribonucleoprotein D1 polypeptide)
- ABHD10 (abhydrolase domain containing 10, depalmitoylase)
- TACC3 (transforming acidic coiled-coil containing protein 3)
- UBE2S (ubiquitin conjugating enzyme E2 S)
- CA2 (carbonic anhydrase 2)
- MKI67 (marker of proliferation Ki-67)
- ZWINT (ZW10 interacting kinetochore protein)
- CCNB2 (cyclin B2)
- BUB1 (BUB1 mitotic checkpoint serine/threonine kinase)
- SOX9 (SRY-box transcription factor 9)
- ARHGDIA (Rho GDP dissociation inhibitor alpha)
- SLIRP (SRA stem-loop interacting RNA binding protein)
- RRM2 (ribonucleotide reductase regulatory subunit M2)
- CDC25A (cell division cycle 25A)
- PYCR1 (pyrroline-5-carboxylate reductase 1)
- FGFR3 (fibroblast growth factor receptor 3)
- MYCBP (MYC binding protein)
- TNNT1 (troponin T1, slow skeletal type)
- FST (follistatin)
- DLGAP5 (DLG associated protein 5)
- KPNA2 (karyopherin subunit alpha 2)
- CDCA3 (cell division cycle associated 3)
- TK1 (thymidine kinase 1)
- CDC20 (cell division cycle 20)
- PDE8B (phosphodiesterase 8B)
- PARP1 (poly(ADP-ribose) polymerase 1)
- ETV5 (ETS variant transcription factor 5)
- SHCBP1 (SHC binding and spindle associated 1)
- PCNA (proliferating cell nuclear antigen)
- PRSS23 (serine protease 23)
- CDKN3 (cyclin dependent kinase inhibitor 3)
- PCLAF (PCNA clamp associated factor)
- RBX1 (ring-box 1)
- NDUFAB1 (NADH:ubiquinone oxidoreductase subunit AB1)
- NOP16 (NOP16 nucleolar protein)
- PDIA4 (protein disulfide isomerase family A member 4)
- MAGED1 (MAGE family member D1)
- TYMS (thymidylate synthetase)
- SMAD3 (SMAD family member 3)
- PA2G4 (proliferation-associated 2G4)
- CSE1L (chromosome segregation 1 like)
- MCAM (melanoma cell adhesion molecule)
- NOLC1 (nucleolar and coiled-body phosphoprotein 1)
- KIF20A (kinesin family member 20A)
- F3 (coagulation factor III, tissue factor)
- SFRP1 (secreted frizzled related protein 1)
- DTL (denticleless E3 ubiquitin protein ligase adapter)
- CEP55 (centrosomal protein 55)
- CENPA (centromere protein A)
- DLC1 (DLC1 Rho GTPase activating protein)
- HNRNPD (heterogeneous nuclear ribonucleoprotein D)
- TMPO (thymopoietin)
- CALR (calreticulin)
- SRPRB (SRP receptor subunit beta)
- UAP1 (UDP-N-acetylglucosamine pyrophosphorylase 1)
- VRK1 (VRK serine/threonine kinase 1)
- JCHAIN (joining chain of multimeric IgA and IgM)
- MCM4 (minichromosome maintenance complex component 4)
- CENPF (centromere protein F)
- MCM3 (minichromosome maintenance complex component 3)
- MCM10 (minichromosome maintenance 10 replication initiation factor)
- CCND1 (cyclin D1)
- UBE2C (ubiquitin conjugating enzyme E2 C)
- SRM (spermidine synthase)
- KRT14 (keratin 14)
- NAV3 (neuron navigator 3)
- ACOT7 (acyl-CoA thioesterase 7)
- MCM6 (minichromosome maintenance complex component 6)
- EZH2 (enhancer of zeste 2 polycomb repressive complex 2 subunit)
- CTPS1 (CTP synthase 1)
- SYNCRIP (synaptotagmin binding cytoplasmic RNA interacting protein)
- CDCA8 (cell division cycle associated 8)
- VBP1 (VHL binding protein 1)
- ANXA3 (annexin A3)
- PBK (PDZ binding kinase)
- FOSL1 (FOS like 1, AP-1 transcription factor subunit)
- CBFB (core-binding factor subunit beta)
- KRT5 (keratin 5)
- HSPH1 (heat shock protein family H (Hsp110) member 1)
- NEK2 (NIMA related kinase 2)
- DUSP6 (dual specificity phosphatase 6)
- AURKA (aurora kinase A)
- MRPS28 (mitochondrial ribosomal protein S28)
- SKP2 (S-phase kinase associated protein 2)
- PHLDA1 (pleckstrin homology like domain family A member 1)
- CDK1 (cyclin dependent kinase 1)
